Organism: Homo sapiens
Source: CM4AI KOLF21J CRISPRi Gene Perturbation Atlas, Harmonizome

Up-regulated genes (180):
AAK1, ACTL8, AIPL1, AMN, ANKK1, ARL13A, ATP1A4, ATXN7L3, AVP, AVPR1B, BACH1, BMP5, BSPH1, BTNL9, C10orf105, C1orf146, C1QL3, C2CD4B, C7orf57, CBLIF, CCDC102B, CCDC187, CCNI2, CD302, CELF3,
CFAP65, CH25H, CHI3L2, CHRND, CHST5, CIMIP4, CLBA1, COLEC10, COX7A1, CSNK2A3, CXCL2, CXorf58, CYP27B1, CYP2J2, DDN, DDX60L, DEFB106B, DEPP1, DRD2, EFCC1, EIF3G, EMX2, ENPP3, ENTHD1, EPCIP,
ETS2, EXOSC7, FAHD2A, FAM110B, FIMP1, FMO1, FPR2, GARIN1A, GBP3, GDF11, GFRA3, GJA9, GNAT1, GNAT2, GOLGA6A, GOLGB1, GPR132, GPR151, GPR35, GPR4, GPR61, H2BC1, HEPHL1, HHATL, HNF4A,
HORMAD1, HS3ST3A1, IK, INHBE, INSM1, IRF4, IRX4, ITGB3, KCNAB2, KHDC3L, KIF25, LMOD3, LOC124900192, LOX, LPO, LRRK2, LSM6, LY6G6D, MAGEA2, MANBA, MINAR2, MMP10, MSANTD4, MSX2, MYBPC1,
MYBPH, NANOS3, NEUROD1, NFATC2IP, NPPC, OGFRL1, OPRL1, OR51M1, OR56B1, P2RX7, PCGF5, PGC, PKHD1L1, PLGLB2, PLPP4, POLE2, POU2AF2, PPEF2, PRDM7, PRM1, PSG9, PSMC4, PSMD7, PSPH, PTGFR,
PTS, PTTG1, RASD1, RASIP1, RBKS, REEP1, REEP6, RFX5, RGL4, RGS4, RING1, RNF113B, RSAD2, SAMD11, SDSL, SERF1B, SEZ6L, SIM1, SLC11A1, SLC17A6, SLC22A25, SLC25A21, SLC26A8, SLC2A5, SLC51B,
SLC9A2, SLX9, SPINT3, SPMIP3, SPRR1B, STRIT1, SULT2B1, SULT6B1, SYTL3, TANC1, TAS2R13, TEDC1, THOC5, THPO, TMEM276-ZFTRAF1, TMEM82, TMEM86A, TRADD, TRH, TUBA4B, VAV1, VTN, WNT3A, XCR1, XDH,
XPO7, ZNF354C, ZNF616, ZP2, ZSCAN23

Silenced gene: SMIM24
